CPC006 HA1E 24H-b675700.cdx-0.04
Homo sapiens, Enrichr library LINCS L1000 Chem Pert

Set type: genes differentially expressed after treatment with a drug or compound
Resource: https://clue.io/

Up-regulated or higher (156):
DTNA, ALMS1, CCT8, APEH, KCNA5, NREP, PRPF18, KAZALD1, FSCN1, RNF34, THRA, PTMA, CFH, LGI1, ZWINT, ADCYAP1, NRXN2, OTULINL, TRIM13, MAPRE3, URI1, CAP1, JAK3, SYNRG, NCR3,
MLNR, HNF4G, ITGA2B, VAMP4, ENDOU, GFAP, LOXL2, ZXDC, C5, DTNB, TBC1D1, KCND3, C6orf62, CCL25, TAOK2, HMX1, CNTNAP2, MEIS3P1, FAM30A, TCTN3, ALDH3A1, TFPI, PTGES, ASPN, IL16,
NR0B2, MAP2K2, DDT, TCP10L3, KDM4C, ITSN1, MT1G, AURKA, DCTD, CPOX, WFDC8, GNA15, MTMR7, IDS, DCSTAMP, NBR1, ITPK1, IMPG1, DPM2, KRT6A, MPC2, IDUA, MBNL1, GSC2, ACO2,
ZNF33B, UBR7, DYNC1LI1, IGHM, ANXA2P1, AQP1, DVL1, HSPH1, HSP90B1, ZNF586, MARS1, PRKX, IL13RA1, MACF1, HTR5A, CXCR5, CPNE6, TRAP1, SULT1E1, SMC1A, GATA2, FNBP1, MVB12B, SPIDR, TADA3,
KRT4, DICER1, FBLN1, PDK3, CBX3, ADAMTS7, CACNA1G, ADRA1A, HUS1, MPZL1, ZXDB, AK2, TAF4, IFNGR1, CCL2, GNG5, FOSL2, TLE4, PHGDH, IGHMBP2, BSPRY, FOXN1, CASP1, CXCR4, KCNS1,
CAPG, NPPB, FAM234B, AHCYL2, TAPBPL, COL1A1, OAT, CTSB, RFPL2, TNK2, WASHC3, PTK2B, MELK, NR0B1, ANXA2P2, IL12A, ASRGL1, COL4A3, TLL2, TCP10L, HSPG2, LSM14A, IFNAR1, ATP5F1D, ILK,
CDH3, IL17RC, TGFB2, INVS, HNRNPD, NPAS1

Down-regulated or lower (260):
ABCA12, ABCC3, ABCF2, ABHD3, ABHD5, ABHD6, ACACB, ACOX1, ACSBG1, ADCK2, ADCY2, ADM, ADO, ADRB2, ADSS2, AGXT, AICDA, AKR1C1, AKT1, AKT3, ALDH6A1, ANKRD1, ANKRD13C-DT, ANKRD49, ANXA2P3,
AP1M2, AP3B1, AP3D1, APBA3, APC2, AQP4, ARF1, ARID5B, ARRB2, ARTN, ASAP2, ASB1, ASGR2, ASS1, ATF7IP, ATP2A3, ATP5MJ, ATP5PD, ATP6V0A2, ATP6V1D, ATP8A1, B9D2, BABAM2, BAIAP3, BBIP1,
BCAR3, BCAT1, BCLAF1, BECN1, BNIP3L, BRD3, BTC, BTN3A1, BUB1B, C14orf93, CACNA1I, CADM4, CALR, CAP2, CBLB, CCL18, CCL22, CCR10, CD1E, CD27, CD28, CD3E, CD4, CD40, CD55,
CD7, CD84, CDC42BPA, CDK2, CDKN2D, CEBPD, CELSR3, CENPM, CEP43, CFLAR, CHD7, CHUK, CLCA1, CMAHP, CNOT7, CNTNAP1, COL4A3, COLGALT2, COPB2, CPNE6, CREM, CSGALNACT2, CSNK2A1, CSPG4, CTDSP1,
CTNNA1, CYTL1, DAXX, DCK, DDX3X, DEGS1, DHRS12, DHRS2, DHRS7B, DHX34, DICER1, DLG1, DNAH3, DNAJC4, DNAJC9, DNASE1L1, DNM3, DOCK6, DPT, DPYD, DRAM1, DRD1, DSCR4, DTNA, DUSP3,
DYRK4, EDN2, EFNA4, EGFR, EGOT, EIF3M, ELAVL4, ELOC, EMC9, EMCN, EPS8L2, ERBB2, ERG, ESRRA, ESS2, EVA1B, EVX1, EXO5, EYA2, FADS3, FAHD2A, FAIM, FAM163A, FDPS, FGFR1,
FLAD1, FLT1, FN1, FOXJ1, FPGT, FRMD4B, FTSJ1, FXR1, GAB2, GABPB1-IT1, GALE, GALNT1, GALR3, GAS2L1, GATA3, GET1, GGA1, GMNN, GNAI3, GNL3L, GORASP2, GPC1, GPR161, GRB10, GREM2,
GRK3, GRM1, GRN, GTF2A1, GTF2H5, GUSBP11, GZMH, H1-1, HAND2, HEBP1, HIPK3, HLA-DMA, HLF, HLTF, HNRNPL, HROB, IHH, IKBKB, INKA2, ITGAE, KDSR, KIFBP, KYAT3, LINC00574, MEF2C,
MUC1, MYL9, NFIL3, NIBAN1, NOS2, NOTCH2, NR1H2, NT5DC2, NUP133, ODAD2, OXCT1, PHKG2, PIP4K2B, PLA2G15, POP4, PPP1R17, PRB1, PRKACA, PRKACB, PRKAR1B, PSMC4, PSMD9, PSMG1, PTGER4, PTGS1,
PTK2, PTPN1, PVRIG, PXN, PYGL, RAB27A, RAB4A, RAI14, RALB, RAP1GAP, RFX5, RPN1, RPP38, RPS6KA1, RSU1, SCARB1, SHB, SKP1, SLC75A1, SNX6, ST3GAL5, STAT5B, SUGCT, TCAF1, TJP1,
TMED10, TOR1A, TP53BP1, TRIM2, TWF2, TXNL4B, UBE3C, UFM1, WIPI1, ZNF75D
